IQSEC2
Homo sapiens, CM4AI KOLF21J CRISPRi Gene Perturbation Atlas, Harmonizome

Up-regulated genes (203):
ABCA10, ABCC3, ABHD12, ABRA, ACSM4, ACVRL1, ADAT3, ADTRP, AGR2, AGXT2, AKAIN1, ANGPTL7, ANKRD30B, ANKRD62, AP1S3, APLF, AQP3, ARHGDIB, ATAD3C, ATP10D, ATP6V0D2, B3GNT2, B4GALNT3, BFSP2, BTBD19,
C1orf105, C1orf56, C6, C6orf58, CARD18, CBY2, CCER1, CD160, CD244, CD3D, CD86, CD99L2, CEACAM5, CERKL, CFAP47, CHD9NB, CHORDC1, CHRDL2, CHST5, CIB3, CLRN1, CMTR1, CNTFR, CRAMP1, CRYGB,
CTRB2, CTXND2, CXCL2, CYC1, DALRD3, DCPH1, DLG1, DOK2, DPEP3, EBI3, ECE2, ELAVL1, ENTHD1, ENTPD8, EOMES, ERICH6B, ERVFRD-1, FAM163B, FAM237A, FAM240A, GCKR, GH2, GJB1, GJB3, GNPTG,
GOLGA7B, GPN1, GPR150, GPR78, GPX1, GRIFIN, GRM6, H2BC8, H4C14, HAMP, HBA1, HES7, HMGCLL1, HMOX1, HOXC4, ICAM2, IL17F, IL19, IL22RA2, IRX1, ITFG2, KCNA5, KCNK4, KLF1, KLHL25,
KLK11, LHX5, LIFR, LMX1B, LRP10, LRRC66, LRRN4CL, LTA, LYN, MAOA, MFAP5, MIP, MPIG6B, MT3, MUC12, NAT16, NFYA, NNMT, NOTCH2NLB, NOX1, NRAP, OOSP1, OPA3, OPRM1, OR10G3,
OR13A1, OR1L6, OR2AJ1, OR2F2, OR52N5, OR5H2, OVOL3, P2RX1, PADI1, PAPOLB, PCDHA7, PCDHGB2, PDIA2, PHETA2, PIWIL3, PNPLA6, PPEF2, PRM1, PRSS41, PUF60, RAB44, RASGRP4, RBM4, RHEX, RNF183,
RNF5, ROBO4, RRM2, RSAD2, SAG, SAP30BP, SAR1A, SAXO5, SCGB3A1, SCNN1D, SCRT1, SECISBP2, SH2B1, SLC12A3, SLC23A3, SLC39A5, SLC45A2, SLC4A1, SLC6A17, SLU7, SMIM43, SMIM45, SP3, SPAG8, SRGN,
SYNGR4, TAS2R1, TAS2R19, TBL1X, TBX2, TEX36, TF, TLE3, TLR1, TLR8, TM4SF19, TMEM212, TMEM233, TMEM45B, TMEM52B, TREML1, TSSK1B, TXNDC8, USP31, VNN2, WFDC3, WNT16, WNT9B, ZMYND10, ZNF208,
ZNF721, ZNF726, ZNF827
